Organism: Homo sapiens
Source: Harmonizome dataset LINCS L1000 CMAP Signatures of Differentially Expressed Genes for Small Molecules
Set type: small molecule perturbation
Association: gene-small molecule associations by differential expression of gene following small molecule perturbation
Measurement: gene expression by L1000 assay

Increased expression (50):
- 1060P11.3
- ABHD4 (abhydrolase domain containing 4, N-acyl phospholipase B)
- ACKR3 (atypical chemokine receptor 3)
- ADM (adrenomedullin)
- AKR1C1 (aldo-keto reductase family 1 member C1)
- APOBEC3B (apolipoprotein B mRNA editing enzyme catalytic subunit 3B)
- BTG1 (BTG anti-proliferation factor 1)
- CCNG2 (cyclin G2)
- CDK7 (cyclin dependent kinase 7)
- CDKN1B (cyclin dependent kinase inhibitor 1B)
- CHMP1B (charged multivesicular body protein 1B)
- COQ8A (coenzyme Q8A)
- CXCL8 (C-X-C motif chemokine ligand 8)
- DUSP6 (dual specificity phosphatase 6)
- EAPP (E2F associated phosphoprotein)
- ERBB3 (erb-b2 receptor tyrosine kinase 3)
- GABRP (gamma-aminobutyric acid type A receptor subunit pi)
- HBP1 (HMG-box transcription factor 1)
- HILPDA (hypoxia inducible lipid droplet associated)
- HMOX1 (heme oxygenase 1)
- IRF2 (interferon regulatory factor 2)
- ITGB6 (integrin subunit beta 6)
- JUND (JunD proto-oncogene, AP-1 transcription factor subunit)
- KEAP1 (kelch like ECH associated protein 1)
- KYNU (kynureninase)
- MAFF (MAF bZIP transcription factor F)
- MMP7 (matrix metallopeptidase 7)
- MYC (MYC proto-oncogene, bHLH transcription factor)
- NFKBIA (NFKB inhibitor alpha)
- PNRC1 (proline rich nuclear receptor coactivator 1)
- PUM2 (pumilio RNA binding family member 2)
- RFX5 (regulatory factor X5)
- SERPINA3 (serpin family A member 3)
- SINHCAF (SIN3-HDAC complex associated factor)
- SLC6A14 (solute carrier family 6 member 14)
- SMAD3 (SMAD family member 3)
- SOD2 (superoxide dismutase 2)
- SOX4 (SRY-box transcription factor 4)
- STAR (steroidogenic acute regulatory protein)
- TGIF1 (TGFB induced factor homeobox 1)
- TICAM1 (TIR domain containing adaptor molecule 1)
- TIPARP (TCDD inducible poly(ADP-ribose) polymerase)
- TRIB1 (tribbles pseudokinase 1)
- TRIM16 (tripartite motif containing 16)
- TSKU (tsukushi, small leucine rich proteoglycan)
- TXNRD1 (thioredoxin reductase 1)
- VLDLR (very low density lipoprotein receptor)
- WEE1 (WEE1 G2 checkpoint kinase)
- ZFP36 (ZFP36 zinc finger CCCH-type)
- ZHX2 (zinc fingers and homeoboxes 2)

Decreased expression (45):
ADIRF, BCHE, C7, CCL13, CD209, CDH1, CENPE, CFH, CHCHD7, COL3A1, CRIP2, CRP, CYBA, CYP3A5, CYP3A7, EBP, EFNB2, FABP1, GAS6, GUK1, HAL, HGF, IGFBP7, ISG15, ITGAE,
LGALS4, MXRA5, MXRA7, NUAK1, ODC1, PAPSS2, PLGRKT, PPP3CA, PXMP2, SCG5, SELENOW, SPINT2, TCFL5, THY1, TMSB15A, TSPAN4, TSPAN8, UCHL3, UGT2B15, UGT2B17

Gene set: BRD-A11706664_EI-332_MCF7_6.0_h_10.0_um
